# CPC004 HT29 6H-vorinostat-10.0

Organism: Homo sapiens
Source: Enrichr library LINCS L1000 Chem Pert
Set type: genes differentially expressed after treatment with a drug or compound
Resource: https://clue.io/

Up-regulated or higher (109):
AKR1C2 DNMT3L CCKBR GHR MLLT11 CCNA1 C1orf35 GNAQ GADD45A CAT FOXO4 CA5BP1 ALOXE3 ISOC1 CAPZB ITGB3 GDF10 AURKA GGA1 GTF2H3 TRIM2 GTSE1 BAX ARHGAP11A REX1BD
MELK CORIN DUSP1 ANGPTL4 FAM182B BSPRY EPHA3 NOL3 AURKB CSF2RA CD3E EDEM3 IKBKB MIA2 SGCB ASGR2 ZNF451 CRISP1 AKAP10 AKAP1 HERC6 ARHGAP28 ARF3 CEP68 ADCK2
AHCYL2 MAP3K4 TEDC2 APOC4 ZNF586 CDKN2A COL18A1 GNL3L KIAA0753 CA12 DNASE1L3 COLGALT2 ATF4 TJP1 PPIG DNAH3 BIRC2 STX1A IKBKE APOE CPNE6 FBXL14 NOTCH1 GFAP CALM1
KYAT3 COQ8A APBA1 CCNA2 POGLUT2 LAMA3 PLS1 ABCD1 GALNT3 ENSA GYPA CCDC144A ALDH7A1 CPN2 C11orf71 IGHM FBXO24 DGKE ETV2 VWA7 C9ORF38 BFSP2 CLU GUCY1B1 TEF
CDC16 KIT ALAS1 ABR ADH5 HSPH1 IFT81 ELK1 ATF5

Down-regulated or lower (56):
HINT1, ZNF365, KCNJ12, IFRD1, DTNA, TUBB6, SMNDC1, YRDC, CCNC, HSD17B11, CDKN1C, ASGR1, MST1R, VPS72, CD6, MYBL2, STAT5B, HAVCR1, BEX4, LILRB3, SLC4A5, HIP1R, CMKLR1, SH3BP5, CEP57,
LPGAT1, EVI2B, DIP2C, MTERF4, JPT2, TMCO1, CHML, GUF1, CBS, TMPRSS3, KCNA6, HFE, TSPAN3, COA1, ARL3, MYO1F, NRP2, CTNND1, USP14, DMAC2L, ADD3, ZNHIT6, NIPSNAP1, CUL9, CASP1,
NUSAP1, TRIO, OR7C1, CDC42EP2, AKR7A3, DAXX
